Organism: Homo sapiens
Source: Harmonizome dataset Tahoe Therapeutics Tahoe 100M Perturbation Atlas
Set type: drug perturbation
Association: gene-drug perturbation associations by differential expression of gene following drug perturbation
Measurement: gene expression by RNA-seq

Increased expression (100):
FNDC3B, FN1, LRMDA, SPTBN1, ROBO1, HIVEP2, ELL2, ERRFI1, ENO1, TNFAIP3, FMNL2, MYH9, INSIG2, SOD2, MACF1, HSP90AB1, MSI2, APOB, ACSL4, AFDN, ZNF292, MYO1B, SLC41A2, NEDD4L, FAT1,
FHIP1A, DSPP, PDE8A, MDM2, DST, PEG3, SERPINE1, DDIT4, IGFBP1, KIF1B, FBF1, MAP4K3, BIRC3, ASPH, GRK3, EEF1A1, GBE1, GMDS, ERO1A, EEF2, SOX5, PLOD2, EIF4B, PTK2, BHLHE40,
ABCA1, PPP1R15A, SCD, TF, ARHGAP12, KIAA1217, WAC, DTNA, IGF2BP2, HNRNPA2B1, KRT18, PPP6R3, NBAS, KDM6A, LRRC1, TNS1, ANXA5, DENND1A, CORO1C, PTPN12, IQSEC1, NFATC2, TNIP1, A2M, KDM7A,
FNIP1, AKAP13, HNRNPU, SORL1, SAMD4A, PRKAR1A, SLMAP, USP6NL, MAP2K1, HOOK2, DSCAM, NFKBIA, RAPGEF1, PRELID2, XPO1, PDZD8, PFKFB3, PTPRM, PSMD14, LPIN2, ZFAND3, HELZ, RAB6A, MAP4K4, CANX

Decreased expression (100):
- IGF2 (insulin like growth factor 2)
- SERPINA1 (serpin family A member 1)
- PLCB1 (phospholipase C beta 1)
- MT2A (metallothionein 2A)
- GAPDH (glyceraldehyde-3-phosphate dehydrogenase)
- C3 (complement C3)
- RPS6 (ribosomal protein S6)
- RPS12 (ribosomal protein S12)
- TPT1 (tumor protein, translationally-controlled 1)
- RPL37A (ribosomal protein L37a)
- APOA2 (apolipoprotein A2)
- RPS8 (ribosomal protein S8)
- RPS3 (ribosomal protein S3)
- RPS19 (ribosomal protein S19)
- RPL11 (ribosomal protein L11)
- RPLP1 (ribosomal protein lateral stalk subunit P1)
- FTL (ferritin light chain)
- RPS24 (ribosomal protein S24)
- RPL26 (ribosomal protein L26)
- RPLP2 (ribosomal protein lateral stalk subunit P2)
- SERPINA3 (serpin family A member 3)
- TRIM26 (tripartite motif containing 26)
- TIMP1 (TIMP metallopeptidase inhibitor 1)
- NKD1 (NKD inhibitor of Wnt signaling pathway 1)
- RPL35A (ribosomal protein L35a)
- RPS29 (ribosomal protein S29)
- RPS27A (ribosomal protein S27a)
- RPL9 (ribosomal protein L9)
- TMSB10 (thymosin beta 10)
- RACK1 (receptor for activated C kinase 1)
- GNAS (GNAS complex locus)
- EGR1 (early growth response 1)
- RPL5 (ribosomal protein L5)
- RBM39 (RNA binding motif protein 39)
- RPL31 (ribosomal protein L31)
- RPS16 (ribosomal protein S16)
- TNFSF14 (TNF superfamily member 14)
- RPS14 (ribosomal protein S14)
- RPLP0 (ribosomal protein lateral stalk subunit P0)
- RPL34 (ribosomal protein L34)
- RPL12 (ribosomal protein L12)
- EIF1 (eukaryotic translation initiation factor 1)
- SLC38A2 (solute carrier family 38 member 2)
- RPL17-C18orf32 (RPL17-C18orf32 readthrough)
- PDGFB (platelet derived growth factor subunit B)
- RPL36 (ribosomal protein L36)
- LOC112694756 (uncharaterized LOC112694756)
- ATP1B1 (ATPase Na+/K+ transporting subunit beta 1)
- DLC1 (DLC1 Rho GTPase activating protein)
- FARP1 (FERM, ARH/RhoGEF and pleckstrin domain protein 1)
- PTCHD4 (patched domain containing 4)
- RBM25 (RNA binding motif protein 25)
- FOXP1 (forkhead box P1)
- ZMYND8 (zinc finger MYND-type containing 8)
- RPL19 (ribosomal protein L19)
- AHSG (alpha 2-HS glycoprotein)
- B2M (beta-2-microglobulin)
- RPS21 (ribosomal protein S21)
- RPS11 (ribosomal protein S11)
- RPL30 (ribosomal protein L30)
- UBE2D2 (ubiquitin conjugating enzyme E2 D2)
- RPS5 (ribosomal protein S5)
- RPS10 (ribosomal protein S10)
- PERP (p53 apoptosis effector related to PMP22)
- BCL2L1 (BCL2 like 1)
- PNRC1 (proline rich nuclear receptor coactivator 1)
- RPS13 (ribosomal protein S13)
- HMGA1 (high mobility group AT-hook 1)
- EIF4G3 (eukaryotic translation initiation factor 4 gamma 3)
- RPL32 (ribosomal protein L32)
- FAM107B (family with sequence similarity 107 member B)
- RPS25 (ribosomal protein S25)
- RAB7A (RAB7A, member RAS oncogene family)
- ATF4 (activating transcription factor 4)
- S100A9 (S100 calcium binding protein A9)
- KIF21A (kinesin family member 21A)
- NFATC3 (nuclear factor of activated T cells 3)
- RPL38 (ribosomal protein L38)
- RPS2 (ribosomal protein S2)
- ITPR2 (inositol 1,4,5-trisphosphate receptor type 2)
- RPL7A (ribosomal protein L7a)
- UGDH (UDP-glucose 6-dehydrogenase)
- RPL18 (ribosomal protein L18)
- RPS17 (ribosomal protein S17)
- RPS23 (ribosomal protein S23)
- RPL37 (ribosomal protein L37)
- EIF3A (eukaryotic translation initiation factor 3 subunit A)
- EHBP1 (EH domain binding protein 1)
- AMBP (alpha-1-microglobulin/bikunin precursor)
- SOS1 (SOS Ras/Rac guanine nucleotide exchange factor 1)
- RPL7 (ribosomal protein L7)
- IFI6 (interferon alpha inducible protein 6)
- ABTB3 (ankyrin repeat and BTB domain containing 3)
- ACYP2 (acylphosphatase 2)
- RPL13A (ribosomal protein L13a)
- RPL10A (ribosomal protein L10a)
- SOX4 (SRY-box transcription factor 4)
- EIF5B (eukaryotic translation initiation factor 5B)
- VMP1 (vacuole membrane protein 1)
- RPL28 (ribosomal protein L28)

Set: Ligustrazine_HepG2/C3A
Ligustrazine perturbation in HepG2/C3A cell line (Tahoe Therapeutics)
